Organism: Homo sapiens
Source: Enrichr library LINCS L1000 Chem Pert
Set type: genes differentially expressed after treatment with a drug or compound
Resource: https://clue.io/

Up-regulated or higher (119):
- AASS (aminoadipate-semialdehyde synthase)
- ABAT (4-aminobutyrate aminotransferase)
- ABCA1 (ATP binding cassette subfamily A member 1)
- ABHD6 (abhydrolase domain containing 6, acylglycerol lipase)
- ACO2 (aconitase 2)
- ACTG1 (actin gamma 1)
- ADCY1 (adenylate cyclase 1)
- ADCY2 (adenylate cyclase 2)
- ADH5 (alcohol dehydrogenase 5 (class III), chi polypeptide)
- AHCYL2 (adenosylhomocysteinase like 2)
- AKAP13 (A-kinase anchoring protein 13)
- AKAP8L (A-kinase anchoring protein 8 like)
- AKAP9 (A-kinase anchoring protein 9)
- ALDOB (aldolase, fructose-bisphosphate B)
- AMPD2 (adenosine monophosphate deaminase 2)
- AMT (aminomethyltransferase)
- AMZ2 (archaelysin family metallopeptidase 2)
- ANKRD12 (ankyrin repeat domain 12)
- ANXA2P1 (annexin A2 pseudogene 1)
- ANXA2P2 (annexin A2 pseudogene 2)
- AP2S1 (adaptor related protein complex 2 subunit sigma 1)
- APEH (acylaminoacyl-peptide hydrolase)
- ARHGAP12 (Rho GTPase activating protein 12)
- ASRGL1 (asparaginase and isoaspartyl peptidase 1)
- ATXN1 (ataxin 1)
- B3GALT1 (beta-1,3-galactosyltransferase 1)
- BAZ2A (bromodomain adjacent to zinc finger domain 2A)
- BMP8A (bone morphogenetic protein 8a)
- BNC2 (basonuclin zinc finger protein 2)
- BSPRY (B-box and SPRY domain containing)
- CACYBP (calcyclin binding protein)
- CAPRIN1 (cell cycle associated protein 1)
- CASKIN2 (CASK interacting protein 2)
- CASP1 (caspase 1)
- CCL25 (C-C motif chemokine ligand 25)
- CCNH (cyclin H)
- CCR3 (C-C motif chemokine receptor 3)
- CD4 (CD4 molecule)
- CD81 (CD81 molecule)
- CDC42EP1 (CDC42 effector protein 1)
- CDHR1 (cadherin related family member 1)
- CEP104 (centrosomal protein 104)
- CEP97 (centrosomal protein 97)
- CHRM5 (cholinergic receptor muscarinic 5)
- CHRNG (cholinergic receptor nicotinic gamma subunit)
- CLEC16A (C-type lectin domain containing 16A)
- CLN3 (CLN3 lysosomal/endosomal transmembrane protein, battenin)
- CNNM3 (cyclin and CBS domain divalent metal cation transport mediator 3)
- COL1A1 (collagen type I alpha 1 chain)
- CTF1 (cardiotrophin 1)
- CTNNAL1 (catenin alpha like 1)
- DDX18 (DEAD-box helicase 18)
- DICER1 (dicer 1, ribonuclease III)
- DTL (denticleless E3 ubiquitin protein ligase adapter)
- ECD (ecdysoneless cell cycle regulator)
- EP300 (EP300 lysine acetyltransferase)
- ERGIC3 (ERGIC and golgi 3)
- ERLIN1 (ER lipid raft associated 1)
- ESR1 (estrogen receptor 1)
- FAM234B (family with sequence similarity 234 member B)
- FBXO11 (F-box protein 11)
- FBXO9 (F-box protein 9)
- FN1 (fibronectin 1)
- FNBP1 (formin binding protein 1)
- GAPDH (glyceraldehyde-3-phosphate dehydrogenase)
- GFI1 (growth factor independent 1 transcriptional repressor)
- GPATCH1 (G-patch domain containing 1)
- GPC1 (glypican 1)
- HADH (hydroxyacyl-CoA dehydrogenase)
- HNF4G (hepatocyte nuclear factor 4 gamma)
- HSD17B11 (hydroxysteroid 17-beta dehydrogenase 11)
- HSP90B1 (heat shock protein 90 beta family member 1)
- HSPH1 (heat shock protein family H (Hsp110) member 1)
- IGHM (immunoglobulin heavy constant mu)
- JPT2 (Jupiter microtubule associated homolog 2)
- KCND3 (potassium voltage-gated channel subfamily D member 3)
- KIF1C (kinesin family member 1C)
- LOX (lysyl oxidase)
- MAP4K5 (mitogen-activated protein kinase kinase kinase kinase 5)
- MELK (maternal embryonic leucine zipper kinase)
- METTL4 (methyltransferase 4, N6-adenosine)
- MIS18A (MIS18 kinetochore protein A)
- MVB12B (multivesicular body subunit 12B)
- NFATC3 (nuclear factor of activated T cells 3)
- NOC2L (NOC2 like nucleolar associated transcriptional repressor)
- NOSIP (nitric oxide synthase interacting protein)
- NPFFR1 (neuropeptide FF receptor 1)
- NREP (neuronal regeneration related protein)
- NRF1 (nuclear respiratory factor 1)
- NUP62 (nucleoporin 62)
- PHGDH (phosphoglycerate dehydrogenase)
- PMAIP1 (phorbol-12-myristate-13-acetate-induced protein 1)
- PMM2 (phosphomannomutase 2)
- PMS2P5 (PMS1 homolog 2, mismatch repair system component pseudogene 5)
- POLD4 (DNA polymerase delta 4, accessory subunit)
- PPCDC (phosphopantothenoylcysteine decarboxylase)
- PTK2B (protein tyrosine kinase 2 beta)
- RBM15B (RNA binding motif protein 15B)
- REG1CP (regenerating family member 1 gamma, pseudogene)
- RFC5 (replication factor C subunit 5)
- RPAP1 (RNA polymerase II associated protein 1)
- SLC19A4P (solute carrier family 19 member 4, pseudogene)
- SMC1A (structural maintenance of chromosomes 1A)
- SYNGR3 (synaptogyrin 3)
- TBC1D1 (TBC1 domain family member 1)
- TJAP1 (tight junction associated protein 1)
- TMCO1 (transmembrane and coiled-coil domains 1)
- TMEM258 (transmembrane protein 258)
- TNPO2 (transportin 2)
- TRIM13 (tripartite motif containing 13)
- UBE2C (ubiquitin conjugating enzyme E2 C)
- UBE3B (ubiquitin protein ligase E3B)
- VIPAS39 (VPS33B interacting protein, apical-basolateral polarity regulator, spe-39 homolog)
- VWA7 (von Willebrand factor A domain containing 7)
- WASHC3 (WASH complex subunit 3)
- XRCC4 (X-ray repair cross complementing 4)
- ZBTB3 (zinc finger and BTB domain containing 3)
- ZNF586 (zinc finger protein 586)
- ZPBP (zona pellucida binding protein)

Down-regulated or lower (49):
AKT1, ATF4, AKR1C1, JMJD6, ZC2HC1C, IL6ST, H4C4, ACOX1, GGT1, NPR2, CLDN11, RNH1, OPLAH, CXCR5, ERG28, PSMD9, CREB3L1, IFT74, SHTN1, ARID1A, XBP1, COLGALT2, CIB2, EHBP1, NPAS1,
CDKN2D, DKK3, COPS8, EID1, PLEKHH3, ALDH3B1, RECK, LHCGR, GOLPH3, CUL5, RLBP1, AFM, PSMB10, TMEM106C, ATXN2L, ASS1, ISL1, ATXN10, ARID5B, COPS7B, CERS4, FBXO5, FBXO7, SPAG7

Gene set: CPC004 HA1E 6H-ch 55-10.0
